Organism: Homo sapiens
Source: Harmonizome dataset Carcinogenome Chemical Perturbation Carcinogenicity Signatures
Set type: small molecule perturbation
Association: gene-small molecule perturbation associations by differential expression of gene following small molecule perturbation
Measurement: gene expression by L1000 assay

Increased expression (1000):
LCN2, P4HA2, HSPA1A, UBE2L6, HSPB1, CDPF1, CDK7, DUSP14, CGRRF1, FBXO7, NSDHL, TWF2, CYTH1, RAB4A, DNM1L, TIMP2, CEBPZ, LOC124907782, ABL1, GPATCH8, H2BC21, FOXO4, BNIP3L, DGKE, E2F2,
FASTKD5, MYO10, SRC, EPN3, MFSD6, PPM1A, ASB7, BIRC2, HMGCR, PKN1, STYK1, PRKCD, PKD2L2, MTRF1L, ADI1, MYEF2, TERF2IP, P4HTM, CNOT8, TNIP1, ETV3, UCP1, TBC1D22B, ZBTB3, FAM20B,
HMGCS1, SUV39H2, FABP2, SHB, KDM5A, ZNF675, TAF13, SETD2, BAG3, TAS2R10, ZNF749, TMLHE, NCK2, ZNF460, FRS2, VAV3, RSF1, TAPBP, MEST, PHAF1, POU1F1, SPAG7, ABHD4, ACOXL, FBXO11,
ADAMTS8, PDLIM1, SLC35F5, CYSLTR1, EED, FOXD2, BCL2L11, MTCH1, TMCO1, MAGIX, C5AR2, SGCB, ORC4, RASAL2, COQ8A, CEP97, ZFP69B, HOXA2, ZFHX3, FBXO22, ABI1, MBTD1, FOXB1, ZBTB7C, CABP2,
TAPT1, MLNR, ZDHHC7, IST1, BCL7B, BLCAP, MACO1, SMARCD2, ZMYM5, PRPF18, ZNF780B, NCOA3, CCDC186, ADRA1B, PPP1CB, ATP2C1, HCRTR1, SCAI, PAQR5, HAPSTR1, PAF1, PBOV1, ZNF362, RCE1, ZMYM2,
TBC1D15, LRRTM4, TESK1, PPP2R5A, ZNF254, H1-5, GNAI1, BBX, PAPOLB, PURG, TEX10, ZNF234, SEMA3D, SPOCK3, GLRA3, MSH4, AP4E1, MON1B, ZNF214, CUL2, FBRS, PRRG4, MYO5A, VN1R1, BTC,
YPEL5, GPR63, LGMN, ZNF16, NOX3, ZNF585B, ZNF391, TEF, TXLNG, GOLT1B, IL2, TWSG1, TPD52L2, EMSY, TMBIM1, ATP5F1C, HSPA1B, BMPR2, RAB27B, PARP1, SESN1, POU4F3, TMEM50A, ST8SIA2, ZBTB33,
PDE12, CIRSR, STX17, FOXL1, ZXDB, MKRN1, PAK4, ZFX, TM9SF2, TEP1, PNRC1, WIPF2, P2RX2, KCNE1, TAF7L, MCHR1, TXNIP, NR3C1, METTL16, CFAP43, ZNF549, MTSS2, P2RY10, ATG14, GNB5,
NDUFAF5, VHL, DNAJC28, KIAA0408, CFAP68, TEX12, OR7C1, GDPD5, CACNA2D1, ZNF674, NTN3, LRRC8E, LPAR4, CTNND1, F11R, IFNA2, ZNF345, PCYOX1, ASIC2, SCN9A, NPHP1, FOXD3, CASS4, OR3A2, IFNA6,
RCAN3, TAS2R7, CCDC144A, USP53, SCN7A, RAB11FIP2, MSRA, FGF8, NEU2, RPP38, HSP90AB1, RFPL1, TRAK2, TLL1, FEZF2, RXFP3, DRD3, ERP44, ZNF250, MALT1, SACM1L, DHX8, KLHL36, HDAC5, GPR85,
B3GALT5, SCARB1, GORASP2, SPRYD7, GSC2, GAN, GABARAPL2, UVRAG, BDH1, PLA2R1, IMPG1, YME1L1, GLRA1, CNKSR2, ZNF350, XCR1, FAM135A, MMP25, GHR, TOPORS, SEMA3E, KRTAP9-9, MPZL1, PRDX5, USP7,
TRMT9B, ANKS1B, COQ8B, ZIC4, PTTG2, IL17F, CAPN5, NEUROG3, STS, SYN3, RAD21L1, SRD5A3, AMELX, KCNH6, KNL1, CRYBA1, PRDM13, SARAF, MAP3K13, ATXN2L, FCHO1, ZNF471, PEDS1, CREG1, PDE6C,
IL21R, TNFSF18, GABRA3, OXTR, PDHX, ZKSCAN8, YTHDF1, IGF2R, ATP6AP1, TM9SF3, TRPC3, MCF2L2, INSL5, PELP1, NRDE2, MMAB, ADGB, CYP7A1, LMTK2, CYCS, CCNK, AKAP5, TRIM31, TRIM11, PLA2G2F,
SAP30L, RERE, PLCH1, MROH9, GCM2, PSMD9, ROS1, H2BC14, SPO11, ELK4, TFG, ZNF37A, SPICE1, OR2F2, NPBWR2, BTBD7, CAMLG, DERL1, UBE2B, TMEM109, TMEM156, FLT4, ZKSCAN4, PTPN14, CDC14A,
GNRH1, AGBL3, TRPM1, AAMDC, VPS53, DNAJC3, OXR1, OSER1, ECD, C6orf89, YY1, KITLG, EPHA5, DRC8, AP1G1, SPACA1, MTMR7, H2AC19, CDKL1, UBXN7, UQCRC2, PYGO1, LRP1B, ZNF225, YARS2,
NRXN3, PPP1R9A, LCOR, OPRK1, SQLE, HOXB3, LAP3, VEZT, GNGT1, ATP1B1, PPARA, MYH15, THAP12, CAPN11, TRPC5, ATXN3L, BEST2, COX4I1, NIPAL3, CWH43, CCDC121, GH2, OPN1SW, CAMSAP1, NTN1,
MTMR12, MEAK7, TIGD6, CAMK1D, EHF, ZNF407, OSBPL9, IMPG2, CASC3, ZNF571, SEC14L4, SSX1, GP5, CBLL1, SOX14, ZSCAN2, PHKA1, AHSA1, BCO1, POU6F2, TRIM49B, KCNA4, RAB30, PCDHGA11, CDK13,
CLDN5, CYB5R3, ATP5F1B, DSE, PPP2R5E, GABRG3, FOXE3, PHF3, GPR25, PLEKHH3, ADRB1, GDI2, DSTYK, SPATA17, IDS, IFT54, OR2W1, MORC1, KCNH1, RAVER2, SUSD5, AFF4, HMOX1, ZNF81, FGF12,
NR2C2, USP6NL, PPP1R3A, OR2J3, DLGAP1, EFNA2, ZFP2, ZNF80, NECTIN1, GEMIN7, ZNF208, OBP2B, GRIA1, MLEC, NACA2, CPLX2, ZMYM6, ATG5, H4C7, TAS2R9, TNFRSF10D, SPCS2, TP53BP2, CD22, IFNA8,
LOC124900193, ZNF813, FN3K, RNF10, SKP1, OTUD7B, AMBRA1, IFNA5, MAP1LC3B, ZNF613, GPR50, B3GALT2, LBX1, GP6, GRIK4, GJA9, PPP1R2C, EMC3, MAGEB3, RPE65, PLEKHF2, TBX5, ASDURF, AFDN, DDI2,
GNRHR, CADM4, PLEKHO1, NDUFA5, FRMPD4, PTPRS, GJD3, CRYGC, RAD51B, H3-4, MYLIP, TBR1, FAM13C, CMC2, LRP12, PPARD, RAB33A, FOXN1, UBQLN2, RASSF8, VPS39, IL3, RAB40A, QSER1, WDR37,
PPIAL4H, DNAI2, IL12A, IFNA1, EFCAB14, ARL6IP5, LMAN1L, SLC11A2, RANBP9, ZNF394, ZNF668, NPVF, ALOX12B, ZNF493, PI3, YY1AP1, CD59, ASCL2, DTX2, EPB41L4A, IFRD1, USH2A, CHRNB4, CYP4B1, TNRC6B,
USP9X, MC5R, SLC6A15, EXOC6B, KIF24, KLHL24, TXNL4B, UGDH, RAD21, RFX7, OR7A10, CNGB3, JUP, ZSCAN9, SLC12A6, NUDT13, DBF4B, HIVEP1, POU3F4, GABPA, KLK11, XPO4, TRIM56, CUX2, ELOA2,
GLP2R, ASMT, MAPRE2, NUAK2, TENT4A, SNX3, RNF125, PHLPP1, FBXO31, MED14, HEXIM1, EDDM3A, CDKL5, ZNF157, AKAP6, KIRREL1, TAF4, ARL4C, IL12B, EDDM3B, KDM5B, RANBP10, ZNF480, PRDM9, CCDC69,
FUT9, WT1, GADD45G, CPLX3, TREM2, FPGT-TNNI3K, AOC2, OR2J2, DNAJA1, ATRNL1, THAP9, LAMTOR5, RAPGEF2, SMG1, USP3, P2RY1, LRRC1, SYF2, MMADHC, SSTR2, SPTLC2, CARD9, CDC40, ELOVL4, PRRC1,
GRM7, ATP6V0C, MBTPS1, CDH8, FGD2, SLC61A1, TSPAN2, STXBP6, FKRP, RAB3B, SOX1, ZNF155, TMOD3, HSF2, MRPL44, SYPL1, KLF8, GPR143, CD48, NLGN3, CYTH3, B3GALT1, INVS, RTF2, FSCN2,
GPR162, ZSCAN12, CDC50B, RBMXL2, ZNG1A, MAGEC3, HTR1D, CAPN9, NOTCH1, HBP1, DENND4C, KLF3, OLR1, ULBP1, GREB1, ZNF227, MUC4, SPSB3, UFC1, TIMM22, THNSL1, CA8, MED25, TLX3, NGRN,
GEMIN8, NME8, HSD17B11, HIC1, ALOXE3, FNBP1, SLC44A1, TNP2, HOXB8, ZNF442, IGF1R, BTBD8, TIPARP, LGALS12, MYO15A, GFI1B, WNT7B, SLC25A30, MLLT11, IL26, KRTAP1-3, STAM, TNFRSF11A, KIN, RUNX2,
DIAPH3, RB1CC1, GNAT3, PPP4R3B, SC5D, CFLAR, CTAGE1, EXO5, KLHL7, CYP2R1, DAPK1, ADGRD2, CTDSP2, DMTF1, EMD, SCAP, RNF2, ZNF10, SLITRK2, KDELR2, SLC5A4, MNS1, TEX28, CDH20, EPB41,
PPARGC1B, TCHH, CSF3, SKI, CDC42, JPH2, NCKAP1, HIPK1, LAPTM4A, FOXJ3, ZNF322, SEC14L1, WNK1, SUMO1, VCPIP1, MAGEB1, RLIM, RAB11FIP1, ENTPD2, RAG2, SUPT5H, STIM1, RAP1A, RETREG3, COPB1,
SLC45A2, WNT1, GRHL2, TGFBR2, HRK, OTULINL, CPAP, GRID2, CAMK4, PRMT8, SPATA31C1, ZNF780A, PDIA5, KCNB1, KIF3A, MORF4L1, SMAD5, LRRC37A3, SPATA1, HRH4, TUBA4B, AANAT, OSGIN1, OR2B2, STAT5B,
AUP1, DCAF13, H2BC15, OPTN, CLPX, TDRKH, PIGC, PDE6H, CUL3, ERV3-1-ZNF117, CYP2A13, DOK2, KLHL1, ILRUN, GPATCH2L, ATG16L1, HDAC2, JADE2, OR2H2, PCDH7, SCIN, COBLL1, KMT2D, SLC25A36, ARHGAP10,
ITGB1, SORT1, RPL3L, TMC5, ITGA8, IFIH1, NBR1, TAF11, SLC25A31, OSBPL2, NAP1L2, TCEA2, PPM1B, AMOT, MARCHF8, GAB2, FUT1, GTF3C3, ARF4, BAG4, RNF11, ZXDA, TRPV6, KLRB1, HCN4,
ELAC1, GBX2, PARD6B, MTPAP, LDHAL6B, CHRFAM7A, CDY1, IDI1, TRIP12, SUN1, CMKLR2, COL4A6, AVPR1A, NHERF2, ST8SIA1, ATXN7, MAP3K2, HUNK, ZNF646, SEC13, SCRN3, MTNR1A, DYRK2, CD63, PRKX,
IL4, ANKRD44, UBE2G1, PCDHA2, ICAM4, ERCC5, DOHH, ELP3, NAPG, GOLGA8F, RPUSD2, RALB, ZBP1, CENPQ, ZNF223, SOX18, BDKRB1, EYA3, KCNK2, MPPED2, TACR1, WDR48, ARIH1, KRT86, DROSHA,
H2BC12, FAM110D, FSTL4, RYBP, LATS1, ANP32D, JAK1, ATP4B, PREX2, CACYBP, RGPD1, ATP11B, TMEM231, PCDHA3, NUDT4, TRAF6, PLEKHS1, TMEM255A, CLNS1A, TRIM36, ZBTB10, CNTN6, TCF25, BRSK2, ISCA1,
BMP3, PHACTR2, CHD6, ECPAS, GLB1L2, CSN1S1, HTR3B, SLC15A2, GCNT2, ATXN3, GNPTAB, PHC3, SH2D3C, IQSEC1, HOXB2, NPTX2, RMC1, BTNL2, TMOD2, IRGC, ARMCX4, WDR26, SSTR5, ADRA1A, CD160,
RNF8, SHH, TSSK1B, MYL12B, MAP3K11, ZNF132, GTF2I, GTPBP10, GPC1, SMAD4, TP73, OR3A1, PABPC3, UGT2A1, GPR39, HSP90B1, CCNF, GCNT4, NIPBL, DOC2A, CCT8L2, AKAP9, NALF1, ZC3H15, PCYT1B,
STEEP1, CCNG1, SNTG1, MTUS2, ZNF440, LIPF, LAMB4, EIF2AK3, IP6K2, CS, GUCY2D, GDAP2, DEPTOR, RND2, USP12, BANP, ARL15, KCNC3, KCNA2, RNF19A, RND1, TAAR5, RYR2, MYL7, FEM1B,
NCOA4, PSEN2, H1-4, SDHA, TEX15, TLR6, ANKH, PDZK1IP1, ZBED8, TMEM212, GPR32, TBX4, KANSL1L, RFX3, DEF8, PIK3CA, PRKN, IQSEC2, RPS6KB1, TTC9, ZNF205, NUP153, CABP1, DLG5, PIK3CB

Decreased expression (557):
RUVBL1, GALE, TIMM9, C2CD5, STUB1, DUSP6, PPP2R3C, GDF15, MRPS16, SLC5A6, IER3, MYC, AMDHD2, TCFL5, CDC20, PCK2, CDK4, MRPL12, UBE3C, PSMG1, ABCB6, ASCC3, CCDC86, ZDHHC6, TRIB1,
SCAND1, DDB2, PLS1, ARFIP2, CHMP6, INTS3, SLC37A4, ITGAE, TLCD3A, NIT1, CETN3, PSRC1, TUBB6, ADO, ETFB, KIF14, MYBL2, CHMP4B, AGL, TSPAN4, SUV39H1, HEATR1, CD320, SKIC2, ITFG1,
NUP85, NENF, CNDP2, PREB, POLR2I, RAP1GAP, TXLNA, NFKBIA, AURKB, ZW10, STAMBP, ACOD1, SLC2A6, RBM15B, GNPDA1, TCTN1, IFRD2, CIRBP, PAFAH1B3, CCNA2, ELAC2, ANKRD10, ASF1B, DSG2, CENPX,
FARSA, HMGA2, POLR1G, LSM6, POLE2, KEAP1, GCDH, OXLD1, NIPSNAP1, RWDD2B, LDHD, DHRS4, NLRP2B, MAK16, CENPE, STX4, NFIL3, MELK, TCERG1, STK25, ACADM, CPNE3, SPG11, KHDC4, MUS81,
MAT2A, LCMT2, POLD4, CDK1, PIH1D1, AARS1, AKR7A2, NAT9, NDUFAF3, RPIA, DECR1, ALG6, SRMS, AKAP8, BCCIP, PYCR1, FAM216A, SERPINE1, QTRT1, TOP2A, BIRC5, RRP12, NOC3L, MSH5, ICAM1,
IPO4, RSU1, FOSL1, RFC5, HADH, SPDL1, THTPA, PLEKHJ1, HOOK2, ABCE1, TM2D1, RMDN1, ARMC1, DNAJA3, PDCD11, KRI1, AK8, RMI1, DNA2, CCDC92, CENPS-CORT, RFC4, MPV17, EMC9, MYLK,
WDR43, SLC25A11, TDP1, ARHGAP5, PCNA, NSMCE4A, PUS1, MAPK13, AP1AR, UROS, PAGR1, CCDC85B, WDR3, POLR3K, CDC7, ACY1, CAMTA2, CDKN3, SLC25A13, MSRB1, PYGL, ZWINT, WDR77, PAM16, HGH1,
PRR3, NCAPG2, CEP55, CAVIN3, PPARG, LIF, SLC50A1, AK6, ENOPH1, GEMIN6, ARHGAP1, POLE, GTPBP3, TSNAX, CAPRIN2, URM1, PRKDC, SNRNP40, SRRD, SEH1L, PPY, DHX29, BBS1, TNNC1, DNPH1,
PFAS, MAPK9, ZNF83, UBE2A, HYI, USP11, MID1IP1, CIDEB, S100A13, TRIM9, GLB1L, COQ4, TRPM4, CTPS1, WDR12, TRABD, SHMT1, PKIG, POP5, FANCI, DUS1L, MYCBP, EIF5AL1, GEMIN2, BYSL,
GAMT, TERF2, DCK, CARD8, PPA2, CUTC, NOP14, MCTS1, POLA1, SERPINE2, GMPPB, ASPM, APBB3, TIPIN, ISOC1, EIF2B5, IDE, DHFR, CCNL2, ATIC, MAD2L1, B3GAT3, TEDC2, TUBGCP4, PPP3CB,
ZNF593, PIGF, NUDT6, OXA1L, MTG1, FPGS, SNF8, AIMP2, MYL6B, POLD1, HEBP1, FIBP, RBKS, TIMM10, PMS1, MTHFD1, ATAD3A, NT5DC2, CEBPA, ENTR1, ANAPC10, PXMP2, EEF2KMT, RAD51C, PUS7,
RRP9, NDUFAF1, PEPD, BAZ1A, GATM, CSTF3, HOXC10, ZPR1, DDX11, RBBP4, MARCKSL1, SLC25A10, STX10, MYL9, ITPRID2, EXO1, UMPS, ATP5MC1, S100A6, VMP1, TRMT2A, STK16, HDAC6, AKT1, NAP1L4,
SUZ12, PYCR3, NDN, DCPH1, GYS1, MCM7, SLC16A6, OIP5, RRS1, ABHD3, GINS1, UAP1L1, PGPEP1, PYROXD1, MLST8, ORMDL2, PHC2, MRTO4, RIDA, PPIP5K2, MTO1, ADSS2, RNF128, DCXR, RNF126,
CPSF4, APEX2, METTL1, DPP8, RUVBL2, ERI2, BCL7C, TAF1D, PEX10, KLC3, CDCA8, TIMM8B, TBP, MRPL30, NUP62, TECR, DAPL1, ZNF76, TBCCD1, THOC6, PIBF1, CENPM, ECT2, RBFA, COA4,
BRMS1L, GPX4, DPM2, POLR2G, WDR73, PRMT3, CCDC90B, BARD1, TMEM147, RAB20, NOP2, MPDU1, TCTN3, MRPL11, CCNB2, DHPS, LOC128031832, NOP16, NFRKB, ZNF747, RELB, SEC23A, ASPSCR1, NOLC1, NUDCD3,
EEF1E1, RHOB, NEK4, RPL26L1, HMGCL, SLC25A32, DDX56, HNRNPAB, RPS4Y1, TMX1, RPP25, CASP8AP2, LBHD1, AKAP11, CDC37, TRMT5, ICE2, PAXIP1, MSTO1, TELO2, SIVA1, GPS1, HCFC1R1, NUTF2, RGS2,
SLC35B1, CUEDC2, ZDHHC24, OCA2, PRKAG1, HJURP, CLPP, TROAP, NADK, TFDP1, GALK1, METTL3, VCAN, HABP4, ZBTB35, ICAM2, CDCA4, SLC20A1, CDKN1B, GATD3, EIF2S1, SUPT16H, COPS6, RPA3, DUSP3,
TRMT13, RMND1, ATXN2, TTC4, UQCC1, TBC1D10C, KCNJ15, KIF15, ECM2, PLGRKT, HSD17B8, HMG20B, SLC39A4, ID1, GLRX, FOS, RAB26, UCHL5, GRWD1, SRP54, ACD, CLBA1, FGR, MRPS33, SQSTM1,
POLA2, GTPBP6, C1RL, GPAA1, MRPL58, TRAPPC12, ERLIN2, CHST2, AKR7A3, PCYT2, RCC1, KHK, PITPNM1, MRPS7, ARSA, MYBBP1A, EIF5, CHEK1, MDN1, BAX, TMEM208, SUCLG2, VARS1, CERS1, COL6A3,
SCCPDH, ZNF692, DAZAP1, GAR1, GSTCD, MXRA8, YARS1, ARPC4-TTLL3, CDK2, RPRD1A, SERPINB1, ZDHHC4, MEN1, GTF2H1, SLC68A1, ADISSP, NDUFA7, DNAJC24, GADD45GIP1, MYL5, RHOT2, AGAP4, PECR, SERPINI1, KNTC1,
PNO1, TK1, KIF11, SSBP1, NUP88, ATP5F1D, GSTK1, SDR39U1, WDR18, TIMM13, OSGEP, LOC128966622, MGP, DACT1, ZNF672, TKFC, CYBC1, DENND5A, HLTF, TMPRSS5, ACYP1, F3, FKBP3, DUSP5, SLC30A9,
BHLHE40, NTS, LRP3, TMA16, EIF2B4, LAMTOR2, ZNF200, DTYMK, EDEM1, APBA3, ZWILCH, MTCH2, MOGAT2, CRISPLD2, PDE1A, ABHD14A, ADAMTS1, LIPG, MAPK12, SH2D2A, IMPDH2, NR4A1, LRBA, ADIRF, EXOSC9,
PPP1R14B, FCN1, ASL, SNAPC1, RTL8C, PURA, TRAPPC4

Gene list: CRCGN011_HEPG2_24H:O03
geldanamycin 5.0 um perturbation at 24 h in HEPG2 (Carcinogenome)
